Gene set: RBKS
Species: Homo sapiens
Database: Enrichr library LINCS L1000 CRISPR KO Consensus Sigs
Set type: genes differentially expressed after knockdown, knockout, mutation or overexpression of the named gene
Resource: https://maayanlab.cloud/sigcom-lincs/#/Download

Up-regulated or higher (250):
TUBB6, HAPLN1, ATXN10, CRMP1, KCNJ15, TAGLN, PKD2, MMP9, TCEA2, SFRP1, RBP1, QPCT, SPR, TNS3, SFRP4, TGM2, VNN1, CXCL9, KRT19, VOPP1, NID2, CDH2, SPINK2, SERPINA1, CLEC11A,
CA9, KRT8, KDM5B, RAB21, HSPA2, TM9SF3, DMTF1, PABPC4, TMEM176A, MMP11, CCNB1, HACD1, GALNT11, ECM1, ITM2A, RGS4, MITF, G0S2, IER5, SLC1A1, SAT1, ANKMY2, PDZK1, FLT3, COL18A1,
MN1, CAVIN3, IFI16, KRT13, GLUL, IDO1, PLAT, ANXA10, ZNF274, LAMP5, ANXA4, KLK6, APLP2, GAPDH, RGS5, GALNT14, BICC1, SST, VCAN, NR1D2, S100A2, ZMYM2, MLH1, POLE2, ERAP2,
KCNJ16, COL6A2, EIF5A, CHST11, ESRP1, CXCR4, TIAM1, APOA2, ENG, PRKD3, POU5F1B, RIPK4, KRT5, BMP2, PLPP1, CST1, KIF20A, APOL1, CADM1, GABRP, FAM3C, MXRA5, LEFTY1, IGFBP4, FKBP11,
SLC4A4, SLC35G2, SLC2A3, NUAK1, RBPMS, INSR, CLDN18, LY6D, ZSCAN18, MUC16, MX2, DUSP1, HSPA1A, SERPINB3, CLDN10, KLHL21, CITED2, TSPYL5, APOLD1, PROM1, VASH1, RBMS1, PLN, SPINT1, MDK,
LY6E, LRRC17, SAMSN1, ADD3, AK4, CDH1, POSTN, GPX2, CD200, RAB17, SPRY1, PODXL, RBKS, TOX, FGL2, IVNS1ABP, HELLS, IFIT1, SPINK1, IFNGR1, WT1, LDB2, ISG15, TFF2, ZBTB1,
TCN1, KDM5D, CSNK1E, CTSH, TNFRSF11B, LDOC1, CD53, EXT1, ACSL1, LGALS2, SERPINB4, PCTP, C3, PTPRN2, AOC1, MET, TBC1D9B, CGRRF1, ISL1, NNMT, FRY, PIP4K2B, DDX21, INPP5F, DIAPH2,
CYP3A5, RRAS2, OASL, PTN, TRIM22, DPYSL3, CORO1A, COL3A1, NUDT11, CXADR, SLC9A6, CDC42EP3, GPRC5C, CCL5, MCM5, SALL1, SPARC, LIN28A, KRT17, CLEC2B, TFPI, SLCO2A1, SGK1, DAPK1, SDC1,
ID1, EML3, IFI27, LMO2, PAK4, DEFB1, INAVA, KLF2, RAB11FIP2, L1CAM, THY1, NPRL2, ACTG2, COL1A2, ADAM28, RNF128, OLFML3, CEP170, TRIM44, THBS2, PTPRK, CA2, TXNIP, DNAJC15, TMEM176B,
AHR, GABARAPL1, RPS4Y1, BHMT, ENOPH1, TLK2, OGDHL, CCL11, FZD6, PXDN, LY75, SPATA20, PLEKHA5, NANOG, RGS1, KLF6, PSCA, CCNC, PUDP, ASPN, BEX1, FBLN1, KDM3A, HOOK2, RAMP1

Down-regulated or lower (244):
NFIB VSIG4 ME1 TTC39A SFTPA2 SLC19A2 CA12 EPB41L4B MAOB TBC1D31 LTB NQO1 ABLIM1 TMSB15A PRKCZ TUBB2A PPBP BPHL CXCL2 CHN1 LRIG1 KAZN ELOVL5 BEX3 SLC2A5
CKB SGCE TFF3 FCER1A NMB TPD52L1 UCHL1 ITPRID2 DCLK1 CLIC3 PRAME CAPRIN2 PFKM PLEKHB1 NDRG1 GPSM2 CRCT1 ITM2C CAV1 ANK2 CCL20 DDX10 AQP3 SERPINE2 RUBCNL
SLC12A2 ALDH4A1 PBK MB PON2 DSG1 PIR TPX2 PCK1 APMAP PRC1 TPD52 ID2 PDCD4 CD36 DST PSD3 CRISP3 B4GALT3 TMEM255A ABCA3 ROBO1 TNIK PKIG NEBL
GAP43 TBC1D4 ZNF423 AK1 WLS SRPX NKX3-1 PEG10 TRPS1 CSF2RB PTPRZ1 MGLL KIAA0040 CLU TMPRSS2 LPL MEST ZBTB18 ENAH GNG12 EMP3 YAP1 PCDH9 BAALC LMO3
NEDD9 ZNF395 NIT1 CNN3 CLGN TRIB3 KLK2 STAP1 KCTD5 PLA2G2A SFTPB TKTL1 GSTM3 MCAM SMYD3 PMP22 IFI30 SELENBP1 CHRDL1 CD55 SOX9 ACSL3 COBL UAP1 BAG3
S100A6 LRRN3 PTGDS EFEMP1 PIP NADK TMED3 CLEC3B TCL1A GPRC5A MAL IGFBP2 ALOX5 PAX5 ARNT2 AZGP1 CENPE SCAND1 CYP1B1 GLCE TGFBR3 TMEM168 INHBB SYNM CHI3L2
PLK1 SCGB2A2 MARK3 BPGM PYCARD CCDC86 DAD1 PLTP HES1 CUTA MAMLD1 DLK1 COL9A2 PGD CSNK2B CDO1 TM7SF2 AGTR1 APOD CD9 CHPT1 NT5DC2 PENK TDO2 MATN2
CLTA CR2 SERTAD2 SLC26A3 NR2F1 RELB EFNA4 MKNK1 MYO6 DNM3 GALNT10 CYP26B1 CLCA2 NR2F2 DRC9 MAF SCGB1D2 DTNA TGFBI KLK3 SFTPD KRT81 SSX2IP DENND2D GPM6A
CLNS1A EGFL6 MMP3 LIMCH1 PRKACB ORMDL2 CFD TPD52L2 HSPA4L MICA CENPF NAT1 DSC2 ABAT PRKAR2B NDP GRAMD2B ADIPOQ MELK IL13RA2 SCUBE2 TAB2 GPM6B RTN4 RAB4A
MBD2 RFX5 DNM1L CD19 ZFP36L1 LTF IL1R1 LPIN2 PMP2 G6PD TIMP4 RAB29 CPE GFAP S100B HACD3 NELL2 MTUS1 SORL1
